Epithelium Ezh2 Experimental Colitis GSE84857 1
Mus musculus, Enrichr library RNAseq Automatic GEO Signatures Mouse

Study: GSE84857
Set type: genes differentially expressed between conditions of a GEO RNA-seq study

Up-regulated or higher (250):
Acot7 Adgrf1 Agpat2 Agr2 Ak2 Ak4 Akr1b8 Akt3 Anxa1 Anxa2 Anxa5 Ap1s1 Apobec3 Apol10a Apol6 Aqp4 Areg Asns Atp1b2 Atp5mc1 B2m B4galnt1 Bak1 Batf2 BC025446
Birc5 Bst2 C3 Ca8 Calr Capg Casp4 Ccdc71l Ccdc88b Cd177 Cd38 Cd74 Cep85 Cfh Chd9 Ckap4 Clca3b Clca4b Cldn8 Creld2 Cwh43 Cxcl10 Cxcl5 Cxcl9 Cyba
Cyp4f14 Cyp51 Cystm1 Ddah1 Ddx39a Dhrs9 Dmbt1 Dnajb11 Duox2 Duoxa2 Dusp6 E2f2 Lbp Eif2s2 Eif4e3 Emp1 Eno1 Epha2 Ero1a Fads1 Fdps Fer1l4 Fkbp11 Fut2 Gale
Gbp2 Gbp4 Gbp5 Gbp6 Gbp7 Gch1 Gm10053 Gm12250 GM20390 Gmds Gmppb Gpx2 Gsta1 Gusb Gsr Gvin2 H2-Aa H2-Ab1 H2-D1 H2-DMa H2-DMb1 H2-Eb1 H2-K1 H2-Q4 H2-Q6
H2-Q7 H2-T22 H6pd Hk2 Hsp90b1 Hspa5 Hspe1 Hyou1 Ido1 Ifi27l2a Ifi47 Ifit2 Ifitm3 Igfbp5 Igkv1-135 Igtp Iigp1 Iigp1c Il18bp Il4ra Ildr1 Irf1 Irf8 Irgm1 Irgm2
Isx Kcnk6 Mpp1 Krt20 Krt7 Lap3 Lgals9 Lpin2 Lrg1 Lrrc59 Ltf Ly6a Ly6c1 Ly6e Manf Lpcat4 Mcfd2 Mfsd2a Mgat4c Mif Mlkl Mov10 Mt1 Mttp Muc4
Neurl3 Nfkbiz Nlrc5 Nme1 Nos2 Notch4 Nox1 P4hb Parp3 Pcsk9 Pde9a Pfkfb3 Pfkp Pgd Pgk1 Pglyrp1 Phgdh Phlda1 Plac8 Plet1 Pmvk Pomp Prdm1 Psma5 Psmb10
Psmb8 Psmb9 Psmd1 Psmd2 Psmd3 Psme1 Psme2 Ptk6 Retnlb Ripk3 S100a11 S100a14 S100a16 Scd1 Sdf2l1 Sec23b Sec61b Serp1 Serpina3n Sfn Sgk2 Slc16a3 Gda Slc35b1 Slc39a4
Slc51b Slc5a9 Slc7a9 Slc9a3 Slpi Smpdl3b Snd1 Socs1 Socs3 Xdh Spats2l Spink4 Sprr1a Srxn1 Ssr2 Stat1 Steap4 Sting1 Stom Sulf2 Tac1 Tap1 Me1 Tgm2 Tgtp1
Tgtp2 Tifa Tlr2 Tmem54 Tmigd1 Tmsb10 Tnfrsf1b Tnfrsf8 Tnfsf10 Tnip3 Trim15 Trim40 Ttc22 Tuba1b Tuba1c Txn1 Txnrd1 Ubd Ube2m Unc13d Upp1 Vcp Wars1 Zbp1 Zc3h12a

Down-regulated or lower (250):
Abat, Abcb1a, Acer1, Acsl3, Acsm3, Adam15, Adamts15, Adcy6, Add3, Adh1, Ahnak2, AI854703, Akap9, Akr1c14, Aldh2, Ank, Ankrd10, Ano1, Aoc1, Appl2, Aqp1, Por, Atp9a, Atxn1, B4galnt3,
Best2, Bmp3, Btg1, Ca1, Ca2, Ca4, Cachd1, Cdc50b, Cdhr2, Cela1, Ces2a, Cftr, Ciart, Cipc, Clca1, Clic6, Col6a2, Coq8a, Cpm, Cpq, Crim1, Crip1, Cry2, Ctns, Ctse,
Cyp2c55, Cyp2c68, Cyp2d10, Cyp2d12, Cyp2d22, Cyp2f2, Cyp2s1, Cyp3a13, D630039A03Rik, Dbp, Dio1, Dnmbp, Edn1, Eef2k, Eno3, Epas1, Nbl1, Epb41l1, Ephb4, Erbb2, Erbb3, Evpl, Exosc6, Fbxo32, Fgfr3, Fhl1,
Fmo5, Foxo3, Frat2, Fryl, Fxyd4, Gab1, Gal3st2c, Galm, Gas6, Gde1, Ggh, Gjb3, Gjb5, Glul, Gm10240, Gm1123, Gm13370, Gm15459, Gm29216, Gpt2, Grb7, Gsdmc2, Gsdmc3, Gstm1, Gvin-ps3,
Gvin5, H1f2, H2bc4, Hao2, Hdac5, Heca, Hexb, Hmcn1, Hoxa11, Hoxb13, Hoxd11, Hsd11b2, Hsd3b3, Insr, Itih5, Itm2b, Ivns1abp, Kat6b, Kcnf1, Kcnk5, Rbp2, Klb, Klhl24, Klk1, Kyat1,
Lama3, Ldlrad3, Lrig3, Ltbp4, Lzts2, Mep1a, Mgat4a, Mkrn1, Mptx1, Muc17, Muc3a, Mylip, Naaladl1, Nedd9, Nr1d1, Nr1d2, Nr3c2, Nudt4, Nxpe2, Ociad2, Ogt, Osbpl6, Pck1, Pdcd4, Pde7a,
Pdk2, Pdp2, Pdxk, Pdzd7, Pdzk1ip1, Per2, Per3, Pgam1-ps2, Phlpp2, Pink1, Pkdcc, Plbd1, Ppp1r3b, Prdx6, Psd3, Pttg1ip, Pmp22, Rab11fip1, Rap1gap2, Rap2a, Rapgefl1, Rasgef1b, Reep6, Reg4, Repin1,
Retreg1, Rims4, Rnf186, Sdc4, Sectm1b, Selenbp1, Selenop, Sema5a, Sema6a, Serinc5, Sfxn3, Sgk1, Shisa2, Slc12a6, Slc12a7, Slc15a1, Slc20a1, Slc25a36, Slc26a2, Slc26a3, Slc35e3, Slc37a2, Slc46a1, Slc4a4, Slc5a6,
Slc60a1, Slc9a2, Sned1, Socs2, Sorbs2, Sowahc, Sptbn2, St3gal3, Steap3, Sult1a1, Sult1c2, Sun2, Sycn, Syne2, Sytl1, Tacc2, Tbc1d24, Tef, Tgm3, Tgoln1, Thbs4, Tmem171, Tmt1a, Tmt1b, Tns3,
Tns4, Tpm2, Tppp, Tppp3, Trim2, Trpv3, Tsc22d1, Tspan3, Tspan7, Ttll6, Ttr, Txnip, Usp53, Utp14b, Vdr, Vsig10, Vwa8, Wdtc1, Wfdc2, Wwp2, Ybx2, Ypel3, Zan, Zfp618
